# Ncbi Geo Submission High-Fat GSE127530 1

Organism: Homo sapiens
Source: Enrichr library RNAseq Automatic GEO Signatures Human
Set type: genes differentially expressed between conditions of a GEO RNA-seq study

Up-regulated or higher (250):
AAK1, ABC13-47488600E17.1, ACKR4, AEN, AGK, AJAP1, AKAP3, AMIGO1, ANKRD34A, ANKS3, APBA2, APBB1, ARMCX4, ARRDC5, ATAD3B, B4GALT4, BAHCC1, BCL2, BET1P1, BTBD3, BYSL, C2orf15, CACNA1I, CAMK4, CCND3,
CCR7, CD3E, CDK6, CFAP68, CIAPIN1, CRTAM, CTC-448F2.6, CTPS1, CUTA, CXCR4, DBT, DDIT4, DDX31, DDX3P1, DENND11, DNAJC24, DNHD1, DOCK10, DPH1, DRC9, DUSP2, EEIG1, EIF2B5, ELAC2, EPHX2,
ERMN, ESYT2, ETS1, EXOSC5, EXOSC6, FAHD2CP, FBLN7, FBXO32, FER, FILIP1L, FKBP5, FKTN, FLT3, FLT3LG, FOSB, FPGS, FUBP1, FUS, FYCO1, G3BP1, GIMAP1, GIMAP5, GPA33, GPALPP1, GRAMD2B,
HACL2, HDAC9, HEATR3, HNRNPH1, HOMEZ, IARS1, IFT172, IL6ST, IL7R, IPCEF1, ITGA6, ITK, ITPR3, KICS2, KLF9, KNOP1, LCNL1, LEF1, LEPROTL1, LETMD1, LILRA4, LMF1, LRAT, LRRC23, LTBP4,
MAT2A, MBOAT4, MFGE8, MGAT4A, MMP28, MRRF, MSANTD4, MTMR8, MTND4P23, MTX3, MYBBP1A, MYO9A, N4BP2, NAA40, NAF1, NCBP1, NCK1, NDFIP1, NDUFA10, NELL2, NEMP2, NFKBIA, NIPAL1, NLE1, NOP2,
NOSIP, NR1D2, NR3C2, NRCAM, NUDCD3, NUDT15, OTUD7A, OXNAD1, PATZ1, PBX4, PCNA, PDZK1, PER1, PER2, PER3, PHGDH, PIBF1, PIGL, PIK3IP1, PLCD1, PLEKHB1, PNPLA5, POLR3E, PPIP5K1, PPP1R2,
PPP2R2B, PRAG1, PTPRS, PTPRZ1, PUM3, RAPGEF6, RASA3, RBMX, RCAN3, REPS1, RFTN1, RGPD6, RNASEH1, RNF157, RNF212, RNF43, RP13-33H18.1, RP5-1187M17.10, RPUSD4, SACK1H, SATB1, SCAMP5, SEH1L, SEMA3D, SEPTIN6,
SERINC5, SERPINF1, SESN1, SFMBT1, SGMS2, SLC35E4, SLC35H1, SLC38A1, SLC4A5, SLC4A7, SLC5A5, SLC7A6, SMYD3, SMYD5, SOCS1, SORBS3, SPIN3, SSR4P1, STK17B, SUPV3L1, SYDE2, SYNJ2BP, TAF8, TBC1D10A, TBC1D16,
TBC1D4, TCERG1, TEX10, TF, THEMIS, TIMCC, TMED3, TMEM231, TMEM63A, TNFSF8, TNKS, TOMM20P2, TPP2, TRAP1, TRIM74, TSC22D3, TSNARE1, TSPAN17, TTC12, TXK, TYW1, UBE3D, UPP1, USP53, UTP18,
VSIG1, WDR43, WDR46, WDR88, ZBED4, ZBTB16, ZBTB20, ZBTB40, ZBTB5, ZDHHC24, ZFP41, ZFPM1, ZNF101, ZNF121, ZNF26, ZNF366, ZNF449, ZNF530, ZNF609, ZNF625, ZNF736, ZNF783, ZNF791, ZPR1, ZZZ3

Down-regulated or lower (250):
RGS19, SNX18, PLEKHO1, BBS10, OSBPL11, NOTCH1, PTK2B, VDR, IL6R, YIPF3, DPH3, CD180, HNRNPH2, MRPL53P1, LAMTOR3, GPR27, SH2D3C, AKIRIN2, VNN2, CTBP2, PRKAR1A, RAB7A, GAB1, NEU1, BCORL1,
CMIP, LMTK1, TBC1D23, RNF130, MTARC1, ECE1, SLC16A3, SNAP23, DNAH14, PPP1R18, IQSEC1, RP11-44F14.1, OTX1, LRP10, ALOX5AP, NBR1, MME, CLEC2B, GDE1, LIPE, TLN1, BID, KRT80, GSK3B, MYL9,
SRGN, FGR, MEGF9, WIPF1, GPAT3, H3-3B, B3GNT8, HTATIP2, CCNG2, NXF1, ABCG1, TYROBP, TNFRSF10B, MTF1, RP2, RAD21, LILRA5, LASP1, RAB5IF, HHEX, ASAH1, RAB37, CPEB4, VAV1, MKNK2,
KCNE3, ORAI3, PRRG4, SOAT1, MAP3K5, AQP9, VNN3P, C5AR1, MOSPD2, MOBP, FAM120AOS, IER2, RAB5C, NFE2, NCOA2, RUFY1, PICALM, MIER1, MSRB2, RAB31, UBE2R2, RNF19B, GGNBP1, CDKN2D, CDA,
NFAM1, LAT2, SEC14L1, RHOG, BACH1, GALNT7, PIK3CG, PILRA, LMTK2, CLDN10, MIDN, TRMT1L, ELOVL4, TGFA, F11R, ACOX1, CREBBP, ARMH4, SIPA1, RP11-321E2.5, PARD6A, GPCPD1, PTGS2, H3-3A, STK40,
STX11, SLC8A3, CMTM2, CDKN1B, EEF1B2P1, ARID3A, YPEL5, TNFRSF1B, RGS18, MAP3K8, FOSL2, TLR10, LETM2, ADGRG3, LRRC25, PMAIP1, TRIB1, BTG2, PIP4P2, LRG1, RHOB, SYK, AMD1, FAM91A1, RAPGEF2,
LAMP2, GLIPR2, B2M, DNAAF11, ZMIZ1, IST1, NADK, CDK19, CA13, DAZAP2, ZNF687, PTP4A1, STK38L, TSC22D4, OGFRL1, MYH10, MAST3, ST6GALNAC3, RAB11A, LPGAT1, UBXN2B, LTB4R, GABARAP, ZNF217, APBB1IP,
MYLIP, PIK3CD, AFF1, BCL2A1, UBE2B, HACD4, RASSF2, CAPZA2, EVI2A, SHOC2, RGS2, PPBP, RUBCNL, FRAT2, ITPK1, CMTM6, MBD4, TMX4, TNFSF14, ACAP2, JARID2, IGF2R, OSTM1, MEFV, P2RY13,
SLC24A4, CD300LF, NUAK2, TFE3, FKBP1A, NHS, TTC32, MARK2, MKLN1, NEXN, PKN2, LBR, BRCA1, UBE2D3, PAK1, RXRA, PLCB2, ARRB2, SEMA4B, QPCT, ZSWIM6, PRMT2IP, HSD17B11, RAMP3, SLC40A1,
ATG2A, SLC44A2, SNN, MITD1, RTN3, HEXIM1, SIK3, NEFM, FSTL1, CCDC126, OSER1, EEPD1, HSPA1A, HIF1A, TUBA1A, FTH1, CLEC17A, CEP19, EPAS1, MAX, ARRDC3, NINJ1, FLOT1, LITAF, CPEB2

Study: GSE127530
